Gene set: Trophoblast Environment Pcg Sfmbt2 GSE117879 1
Species: Mus musculus
Database: Enrichr library RNAseq Automatic GEO Signatures Mouse
Study: GSE117879
Set type: genes differentially expressed between conditions of a GEO RNA-seq study

Up-regulated or higher (250):
Abca1, Adamts15, Adamts1, Add3, Adgrg6, Aff1, Alox15, Antxr2, Anxa1, Aoc1, Aoc1l2, App, Aqp9, Arhgef6, Arl14epl, Armcx2, Axin2, Baz2b, Bbx, Bex2, Bfsp1, Bhlhe40, Bhlhe41, C3ar1, Cachd1,
Card6, Cblb, Ccdc9b, Ccn1, Ccn2, Ccng2, Ccnjl, Cd14, Cd24a, Cdk6, Cerk, Cflar, Cidea, Clec2d, Clu, Coro2a, Cpe, Cped1, CR974586.6, Crct1, Cripto, Cryab, Csf1r, Csgalnact1, Ct45a,
Cts7, Cts8, Cxcl12, Cyfip2, Cyp17a1, Daam1, Dact1, Des, Dhrs9, Dio3, Dnaja4, Dpysl5, Dtna, Eeig2, Elf1, Ell2, Epas1, Epha4, Fabp5, Fgfr1, Flt3, Fn1, Fndc3c1, Foxi3, Fsd1l,
Fst, Fzd3, Gadd45b, Gbp3, Gca, Gjb2, Gli3, Gm10600, GM10718, Gm13233, Gm13302, Gm18200, Gm2163, Gm44248, Gpx3, Gpx8, Hdgfl3, Hivep1, Hivep2, Hpgd, Hsd3b6, Hspa4l, Ifih1, Ifitm1, Ifitm2,
Igfbp3, Igsf6, Inpp4b, Itga2, Itga6, Itih5, Itm2a, Kitl, Klf3, Klhl13, Krt14, L3mbtl3, Lama3, Lama4, Lamc2, Ldb2, Lef1, Lepr, Letm2, Lims2, Lmcd1, Lonrf3, Map3k20, Mast4, Mbnl3,
Meis2, Mesp1, Met, Mgat4a, Mllt3, Mme, Mmp1a, Mrgprg, Musk, Mxd1, Myo1e, Myo5c, Ncam1, Nckap1l, Nfib, Niban2, Npr2, Nrk, Olr1, Osmr, Palld, Parp14, Pbx1, Pcdh18, Pde4d,
Pdpn, Peg10, Peg3, Plagl1, Plat, Plbd1, Plekha1, Plekho1, Plk2, Pou5f1, Pparg, Ppfibp2, Ppp2r3a, Prdm1, Prl2a1, Prl2c1, Prl2c2, Prl2c3, Prl2c5, Prl3c1, Prl4a1, Prl6a1, Prl8a1, Prl8a2, Prnp,
Pros1, Psg19, Psg29, Ptger3, Rgma, Rgs4, Rgs5, Rhox12, Rhox4c, Rhox4d, Rhox6, Rhox9, Rnf213, Rnf24, Rora, Rragd, Rsad2, Samd4, Scara5, Sele, Sema6d, Septin6, Serpinb9b, Serpinb9c, Serpinb9d,
Serpinb9e, Sesn3, Sestd1, Sp5, Slc12a2, Slc40a1, Rft1, Slc5a8, Slc9a7, Slco2a1, Slco4a1, Slit1, Smox, Snap91, Xdh, Srgap3, Star, Stard13, Steap2, Steap3, Stmn1, Sult1e1, Sv2c, Sycp1-ps1, Syne2,
Synpo2, T, Taf9b, Tcp11l2, Tenm3, Tenm4, Tfpi, Tmem200a, Tmem229b, Tmem45a, Tmem47, Tmprss11e, Tnfrsf23, Lcp1, Tpbpa, Trp53i11, Tsc22d3, Ttc3, Txnip, Vash2, Vrtn, Wipf1, Wnt8a, Zbtb38, Zdbf2

Down-regulated or lower (250):
Aars2, Abcc1, Abcf2, Acadvl, Acvrl1, Adap1, Adsl, Afg3l2, Akr1b1, Akt1, Angptl4, Anp32b, Arhgef7, Asf1b, Atic, Bak1, Bcat1, Birc5, Blvra, Bmp8b, Bop1, Bri3bp, Bysl, C1qbp, C77370,
Card9, Caskin2, Ccdc137, Ccdc88b, Ccnb1ip1, Ccne1, Cct5, Cct7, Cd59b, Cdc25a, Cdca3, Cers5, Chchd4, Cib2, Ckb, Cluh, Cmtm5, Cs, Ctbp2, Ctnnal1, Ctsz, Ddx18, Ddx39a, Dgkd, Dhodh,
Dna2, Dnmt3l, Duox2, Efs, Egln1, Ehd2, Eif2b1, Eif3f, Eif4a3l1, Elf5, Emg1, Epha2, Ercc6l, Exosc2, Flnc, Fpgs, Furin, Gart, Gas2l1, Gemin5, Gm10240, Gm13370, Gm13841, GM20390, Gm3375,
Gm4366, Gm6565, Gm7666, Gm8186, Gm8210, Gm9794, H2ac11, H2ac8, H2bc11, H2bc13, H2bc15, H2bc22, H2bc8, H3c3, H4c1, H4c16, Hdac1, Hdgf, Heatr3, Hk2, Hpdl, Hspa14, Hspbap1, Hunk, Idh3a,
Ifrd2, Impdh1, Impdh2, Ino80e, Inpp5b, Irx1, Irx2, Isyna1, Itpr3, Kars1, Kcnk6, Kif26a, Klf16, Lck, Lrpprc, Man2a2, Mdfi, Micall2, Mif4gd, Mllt6, Mrps34, Mrto4, Msto1, Mthfd1, Mthfd2,
Mtrr, Mybbp1a, Myh6, Myo19, Myo1c, Naa25, Nat10, Nat8l, Nhp2, Nip7, Nit2, Nlrx1, Nol9, Nolc1, Nop16, Nop2, Nop9, Npm3, Nr0b1, Nsun2, Nucleolin, P3h1, Pcsk1n, Pdcd11, Pdxk,
Phf19, Phgdh, Pif1, Pim3, Pla2g12a, Plcb3, Pmm1, Polg, Polr1b, Polr1c, Polr1e, Polr2l, Ppif, Ppp2r1b, Ppp5c, Prmt5, Prmt7, Prss50, Psenen-ps, Psmb5, Ptges2, Ptp4a3, Ptprs, Qars1, Ran,
Rangrf, Rbm19, Rcc1, Rcl1, Rcor2, Rhobtb2, Rpl10, Rpl15-ps6, Rpl3, Rpl6, Rplp0, Rps16, Rps4x, Rps6ka4, Rps6kl1, Rrp12, Rrp9, Ruvbl2, Satb1, Sco2, Sdc1, Sdha, Sema3f, Sema4b, Sfmbt2,
Shank3, Shmt1, Shmt2, Slc16a3, Slc19a1, Slc1a5, Slc25a30, Slc38a3, Slc44a4, Slc7a5, Smpdl3b, Sod2, St6galnac4, Syngr2, Taf5l, Tcf7, Tcirg1, Tfr2, Thop1, Tmem59l, Tnk2, Tomm34, Tpi1, Trim27, Trim8,
Tsen34, Tsr1, Ttll12, Tubb6, Tufm, Uck2, Unc119, Urb1, Urb2, Usb1, Utp4, Wdr12, Wdr36, Wdr55, Wdr73, Wdr77, Wnt7b, Xrcc6, Xylt2, Yars1, Ydjc, Yrdc, Zfp296, Zmynd19, Zpr1
